Gene list: BA-92-CZ75_0.1uM
Species: Homo sapiens
Database: Harmonizome dataset NIBR DRUG-seq U2OS MoA Box Gene Expression Profiles
Description: Dose=0.1uM (Novartis)
Set type: drug perturbation
Association: gene-drug perturbation associations by differential expression of gene following drug perturbation
Measurement: gene expression by RNA-seq

Increased expression (15):
- LGALS1 (galectin 1)
- TMEM258 (transmembrane protein 258)
- ATP5MF (ATP synthase membrane subunit f)
- FAU (FAU ubiquitin like and ribosomal protein S30 fusion)
- PSMB3 (proteasome 20S subunit beta 3)
- UBC (ubiquitin C)
- S100A2 (S100 calcium binding protein A2)
- S100A6 (S100 calcium binding protein A6)
- PPDPF (pancreatic progenitor cell differentiation and proliferation factor)
- POLR2L (RNA polymerase II, I and III subunit L)
- CDC20 (cell division cycle 20)
- ROMO1 (reactive oxygen species modulator 1)
- MRPL52 (mitochondrial ribosomal protein L52)
- CCDC142 (coiled-coil domain containing 142)
- UQCRQ (ubiquinol-cytochrome c reductase complex III subunit VII)

Decreased expression (9):
- ID1 (inhibitor of DNA binding 1)
- ID3 (inhibitor of DNA binding 3)
- U2SURP (U2 snRNP associated SURP domain containing)
- FN3KRP (fructosamine 3 kinase related protein)
- MDFIC (MyoD family inhibitor domain containing)
- PRIM2 (DNA primase subunit 2)
- NFKBIA (NFKB inhibitor alpha)
- NOP58 (NOP58 ribonucleoprotein)
- SAV1 (salvador family WW domain containing protein 1)
